# Iproniazid-46 mg/kg in Water-Rat-Heart-3d

Organism: Rattus norvegicus
Source: Enrichr library DrugMatrix
Set type: genes differentially expressed in rat or human cells and tissues after a compound
Resource: https://ntp.niehs.nih.gov/drugmatrix/

Up-regulated or higher (309):
Abi3bp, Actn3, Adamts1, Adipor2, Adora3, Adprhl1, Adsl, Agl, Ak3, Akr1a1, Ampd1, Anp32e, Anxa1, Aoc3, Apoe, Arf4, Armc10, Atf3, Atp1b1, Atp2b1, Atp5mc1, Atp5mc3, Atp6v0e2, Atp6v1f, Baat,
Bag3, Banf1, Bin1, Bmpr2, Bpgm, Btbd1, Btbd10, Btf3, Btg2, Ca3, Cacna2d1, Cacnb1, Cacng1, Calm3, Camk2b, Camk2g, Capn15, Capn3, Casq1, Ccdc47, Cdc42, Cdc50a, Cdh13, Cebpd, Cisd2,
Clic2, Clp1, Clu, Cnn1, Cnot10, Cnot7, Col1a1, Col4a5, Cops4, Cops9, Copz2, Cox10, Cpd, Cpne3, Cpt1b, Creg1, Creld1, Csde1, Cstb, Cul3, Cxxc5, Dapk1, Dars1, Dcn, Ddc,
Ddit4l, Ddx50, Ddx6, Decr1, Depp1, Dhrs7c, Dkk3, Dram2, Dscc1, Dusp2, Dusp7, Dync1i2, Egln1, Eif3g, Eif5, Eln, Etf1, Fam111a, Fgl2, Fhl1, Flna, Fth1, Fyttd1, G0s2, Galnt2,
Gask1b, Gda, Glod5, Glul, Gnao1, Golga4, Golga7, Gpihbp1, Gpx3, Hacd1, Hadh, HIAT1, Hmga2, Hrc, Hrg, Ifrd1, Igfbp5, Ing4, Inhbe, Isg20l1, Isyna1, Kank1, Kat2b, Kcna2, Kcnt1,
Khdc4, Klc1, Klf9, Klhl41, Klhl5, Lamp1, Laptm4b, Ldb3, Ldha, Lmcd1, LOC100125365, LOC494529, Lrp6, Ltbp4, Lum, Maf, Marchf6, Marcks, Med1, Mfap5, Mfn2, Mgat3, Mgp, Mllt3, Mmp2,
Mpdu1, Mrfap1, Mrpl43, Mss51, Mtdh, Mtus1, Mustn1, Myadm, Mybpc1, Mybpc2, Mybph, Myh11, Myl11, Mylk2, Myot, Mypn, Nap1l4, Nedd4, Cbfb, Nlgn2, Nnat, Nol3, Nomo1, Npc2, Nptxr,
Nrep, Pacc1, Pacsin3, Park7, Pcbp1, Pccb, Pcolce, Pdk4, Pdlim1, Pdlim3, Pdlim5, Pecr, Per1, Pfkfb1, Pgm1, Phkg1, Pkig, Plac8, Plcg1, Plpp3, Pnpla2, Popdc2, Postn, Ppp1ca, Ppp1cb,
Ppp1r1a, Ppp1r3c, Ppp2ca, Ppp3ca, Ppp4r3a, Prkar2a, Prxl2b, Psenen, Psma6, Psmd2, Psmd6, Ptp4a3, Pxmp4, Qki, Rabl6, Rac1, Rai14, Rarres2, Rbm8a, Reck, Retsat, Rfx7, Rmnd5a, Rpl18, Rpl6,
Rps20, Rrad, RT1-Da, Rtn2, Rxrg, S100a16, S100a4, Sar1b, Sars1, Scn4a, Selenow, Septin9, Serpini2, Sert1, Sf3b2, Sfrp2, Sh3bgr, Six1, Slc16a3, Slc25a25, Slc25a4, Slc37a4, Slc4a1ap, Slco2b1, Sln,
Smtnl2, Snw1, Stac3, Stat3, Stbd1, Stmp1, Stt3b, Dst, Sytl2, Tacr1, Tagln, Tagln2, Tceal9, Tfam, Thap12, Thbs4, Tjap1, Tmbim6, Tmed10, Tmed2, Tmem109, Tmem134, Tmem147, Tmem38a, Tmod4,
Tnc, Tnks2, Tnni2, Tob2, Tpm2, Tppp3, Trim63, Tsc22d4, Ttn, Txlnb, Txn1, Txnip, Tyrobp, Uba2, Ube2b, Ube2j2, Ubl3, Ucp1, Ugp2, Use1, Usp2, Vamp5, Vash2, Vdac2, Vegfa,
Vps51, Wbp2, Xirp1, Ybx3, Ywhag, Zfhx4, Zfp330, Zfp36, Zmat2

Down-regulated or lower (291):
Acad8, Acadl, Acadm, Acads, Acadvl, Acat1, Acot13, Acox1, Acta1, Actn2, Adam15, Akr1b1, Alas1, Ap1s2, Ap2m1, Apoo, Araf, Arap1, Arf5, Arhgap21, Atp5f1a, Atp5f1d, Atp5mc2, Atp5mf, Atp5pb,
Atp5po, Babam2, Baiap2, Bckdk, Bola3, Bsg, C17h6orf62-ps1, Ca14, Calm2, Canx, Casq2, Cavin2, Ccdc141, Ccng1, Cd36, Cd74, Chchd3, Churc1, Cisd3, Ckm, Clic5, Coa5, Col4a1, Coq3, Coq7,
Cox17, Cox18, Cox6a2, Cox7a2l, Cox7b, Cox8b, Cpt2, Crat, Cryab, Cs, Csrp3, Ctbp1, Cuta, Cxcl11, Cycs, Dennd2b, Dhrs1, Dhrs11, Dlat, Dlc1, Dnajc15, Doc2g, Dsp, Dynll1, Echs1,
Eci3, Eef2, Egln3, Ehd1, Ehd2, Etfb, Ets1, Ezr, Fabp4, Fam162a, Fblim1, Fbxw5, Fh, Fhl2, Fmc1, Fos, Gfm1, Gja1, Gpc1, Gpsm1, Gstp1, Guk1, Hadhb, Hcfc1r1, Hhatl,
Hibadh, Hk1, Hltf, Hprt1, Hsf1, Hspa5, Hspb6, Hspb7, Hspe1, Ibsp, Id3, Inha, Inpp5a, Itga7, Kgd4, Kmt2b, Lamb1, Lamb2, Lamtor1, Ldaf1, Ldhal1, Ldhb, Lmod2, LOC685548, LOC690109,
Lrpprc, Lsm5, Luc7l2, Macrod1, Man1c1, Mavs, Mcee, Mdh2, Me3, Micos10, Mif, Miga2, Mims1, Mlip, Mlycd, Mmp15, Mpc1, Mrpl11, Mrpl15, Mrpl17, Mrpl28, Mrpl41, Mrpl42, Mrps16, Mrps23,
Mrps25, Mrps9, Mtmr6, Mybpc3, Myl3, Mylk3, Ndrg4, Ndufa10l1, Ndufa3, Ndufa5, Ndufb10, Ndufb5, Ndufb7, Ndufb8, Ndufs2, Ndufs6, Ndufv2, Nipsnap1, Nisch, Nit2, Nme2, Nnt, Notch1, Nsa2, Nudt7,
Ola1, Oxa1l, Pacsin2, Pcsk6, Pde4dip, Pdia3, Pdk1, Pdk2, Pdrg1, Pgam1, Pgk1, Pitpnb, Pkp2, Pla2g5, Plec, Pln, Pls3, Pmm2, Polr2f, Ppif, Ppp1r18, Ppp2r1b, Prdx1, Prdx2, Prkar1a,
Prpf6, Prph, Psmb3, Psme1, Psme4, Tep1, Ptgr2, Pts, Rab11a, Ramp2, Ran, Rangrf, Rbbp7, Rbm39, Rbpms2, Rcan2, RGD1565889, Rpl10, Rpl12, Rpl23, Rpl29, Rpl32, Rpl39, Rps10, Rps15,
Rps17, Rps19, Rps3a, Rps6, Rps8, Rpsa, Rrp7a, Samm50, Scp2, Sdcbp, Sdhb, Sdhd, Sec31a, Shank3, Slain2, Slc12a7, Slc16a1, Slc25a3, Slc35f5, Slc38a2, Slc4a3, Smad5, Sod1, Sod2, Son,
Sorbs1, Sox18, Spink8, Sptbn1, Srsf5, St3gal5, Swi5, Tfrc, Timm10, Timm17a, Tjp1, Tle5, Tmem14c, Tmem256, Tmem50b, Tnni3, Tnni3k, Tnnt2, Tns1, Tpm1, Trak1, Trak2, Trim72, Tsc22d1, Ttc13,
Ttyh3, Tuba1b, Ucp2, Unc5a, Uqcc1, Uqcrc2, Uqcrh, Vdac3, Vegfb, Vim, Wdr13, Wsb2, Yaf2, Ybx1, Ywhah, Zeb1
